Organism: Homo sapiens
Source: Harmonizome dataset Carcinogenome Chemical Perturbation Carcinogenicity Signatures
Set type: small molecule perturbation
Association: gene-small molecule perturbation associations by differential expression of gene following small molecule perturbation
Measurement: gene expression by L1000 assay

Increased expression (26):
C2CD2, PPP1R13B, E2F2, SLC1A4, COMP, SLC25A13, ZNF556, MTTP, HBB, NEK7, SPAG4, PECR, DHRS7B, CCL16, MAGT1, ZFHX3, NKX2-1, ZBTB35, FCHO1, TCEAL4, TAF7L, CINP, GSTO1, SNRPG, GADD45G,
HSD17B3

Decreased expression (24):
- STUB1 (STIP1 homology and U-box containing protein 1)
- SGK1 (serum/glucocorticoid regulated kinase 1)
- OXA1L (OXA1L mitochondrial inner membrane insertase)
- LDHD (lactate dehydrogenase D)
- C2CD5 (C2 calcium dependent domain containing 5)
- THAP11 (THAP domain containing 11)
- FOS (Fos proto-oncogene, AP-1 transcription factor subunit)
- CHMP4B (charged multivesicular body protein 4B)
- ACO2 (aconitase 2)
- RHOT2 (ras homolog family member T2)
- RBM15B (RNA binding motif protein 15B)
- NGRN (neugrin, neurite outgrowth associated)
- METTL17 (methyltransferase like 17)
- EIF3G (eukaryotic translation initiation factor 3 subunit G)
- ANKMY2 (ankyrin repeat and MYND domain containing 2)
- COG5 (component of oligomeric golgi complex 5)
- S100A8 (S100 calcium binding protein A8)
- CBX7 (chromobox 7)
- SUPT16H (SPT16 homolog, facilitates chromatin remodeling subunit)
- SDR39U1 (short chain dehydrogenase/reductase family 39U member 1)
- TWIST1 (twist family bHLH transcription factor 1)
- NAMPT (nicotinamide phosphoribosyltransferase)
- PHC1 (polyhomeotic homolog 1)
- PCSK7 (proprotein convertase subtilisin/kexin type 7)

Gene list: CRCGN016_MCF10A.WT.HP_24H:M22
dimetridazole 98.38 um perturbation at 24 h in MCF10A.WT.HP (Carcinogenome)
